Organism: Homo sapiens
Source: DSigDB
Evidence: expression signature from Connectivity Map microarrays

Down in HL60 cells (1):
- PCNX1 (pecanex 1)

Down in MCF7 cells (5):
- RASGRP1 (RAS guanyl releasing protein 1)
- EGR3 (early growth response 3)
- STC2 (stanniocalcin 2)
- GREB1 (growth regulating estrogen receptor binding 1)
- CXCL12 (C-X-C motif chemokine ligand 12)

Up in MCF7 cells (1):
IFIT1

Compound: amoxicillin
